LY-294002-6953
Homo sapiens, Harmonizome dataset CMAP Signatures of Differentially Expressed Genes for Small Molecules

Set type: small molecule perturbation
Association: gene-small molecule associations by differential expression of gene following small molecule perturbation
Measurement: gene expression by microarray

Increased expression (100):
- ADARB1 (adenosine deaminase RNA specific B1)
- ADGRE3 (adhesion G protein-coupled receptor E3)
- ALDH3A1 (aldehyde dehydrogenase 3 family member A1)
- ALDH3B1 (aldehyde dehydrogenase 3 family member B1)
- AMH (anti-Mullerian hormone)
- ASPHD1 (aspartate beta-hydroxylase domain containing 1)
- BCL6 (BCL6 transcription repressor)
- BRD1 (bromodomain containing 1)
- BTD (biotinidase)
- BTG1 (BTG anti-proliferation factor 1)
- C14orf93 (chromosome 14 open reading frame 93)
- C21orf91 (chromosome 21 open reading frame 91)
- CALCOCO1 (calcium binding and coiled-coil domain 1)
- CALHM2 (calcium homeostasis modulator family member 2)
- CCDC25 (coiled-coil domain containing 25)
- CCDC28A (coiled-coil domain containing 28A)
- CCNG2 (cyclin G2)
- CDK12 (cyclin dependent kinase 12)
- CDON (cell adhesion associated, oncogene regulated)
- CFLAR (CASP8 and FADD like apoptosis regulator)
- CHST12 (carbohydrate sulfotransferase 12)
- CMKLR2 (chemerin chemokine-like receptor 2)
- COL5A1 (collagen type V alpha 1 chain)
- COQ8A (coenzyme Q8A)
- CYP3A4 (cytochrome P450 family 3 subfamily A member 4)
- DEPTOR (DEP domain containing MTOR interacting protein)
- DNAJB4 (DnaJ heat shock protein family (Hsp40) member B4)
- DRD2 (dopamine receptor D2)
- DUSP10 (dual specificity phosphatase 10)
- EGR1 (early growth response 1)
- FZR1 (fizzy and cell division cycle 20 related 1)
- G3BP1 (G3BP stress granule assembly factor 1)
- GLS (glutaminase)
- GMPR (guanosine monophosphate reductase)
- GRIK5 (glutamate ionotropic receptor kainate type subunit 5)
- H2AC11 (H2A clustered histone 11)
- H2AC6 (H2A clustered histone 6)
- H2AC8 (H2A clustered histone 8)
- H2BC11 (H2B clustered histone 11)
- H2BC17 (H2B clustered histone 17)
- H2BC21 (H2B clustered histone 21)
- H2BC5 (H2B clustered histone 5)
- H2BC8 (H2B clustered histone 8)
- H2BC9 (H2B clustered histone 9)
- H3C10 (H3 clustered histone 10)
- H3C2 (H3 clustered histone 2)
- HAUS5 (HAUS augmin like complex subunit 5)
- HBP1 (HMG-box transcription factor 1)
- HLA-E (major histocompatibility complex, class I, E)
- HNRNPA1 (heterogeneous nuclear ribonucleoprotein A1)
- IGLJ3 (immunoglobulin lambda joining 3)
- ING4 (inhibitor of growth family member 4)
- IRS2 (insulin receptor substrate 2)
- KANSL1L (KAT8 regulatory NSL complex subunit 1 like)
- KCNJ1 (potassium inwardly rectifying channel subfamily J member 1)
- KIAA0319L (KIAA0319 like)
- KLF5 (KLF transcription factor 5)
- KLHL24 (kelch like family member 24)
- KRT33A (keratin 33A)
- LMO2 (LIM domain only 2)
- LOC157562
- MAFF (MAF bZIP transcription factor F)
- MAPK8IP3 (mitogen-activated protein kinase 8 interacting protein 3)
- MICOS10P1 (MICOS10 pseudogene 1)
- MNT (MAX network transcriptional repressor)
- MXD4 (MAX dimerization protein 4)
- MYOF (myoferlin)
- N4BP2L2 (NEDD4 binding protein 2 like 2)
- NDE1 (nudE neurodevelopment protein 1)
- NEDD9 (neural precursor cell expressed, developmentally down-regulated 9)
- NIPAL3 (NIPA like domain containing 3)
- PCLO (piccolo presynaptic cytomatrix protein)
- PDE4DIP (phosphodiesterase 4D interacting protein)
- PLPP3 (phospholipid phosphatase 3)
- PNRC1 (proline rich nuclear receptor coactivator 1)
- RCAN3 (regulator of calcineurin 3)
- RGS10 (regulator of G protein signaling 10)
- RNF19B (ring finger protein 19B)
- RPL23AP32 (ribosomal protein L23a pseudogene 32)
- SERPINI1 (serpin family I member 1)
- SIX2 (SIX homeobox 2)
- SMARCA4 (SWI/SNF related BAF chromatin remodeling complex subunit ATPase 4)
- SNAPC3 (small nuclear RNA activating complex polypeptide 3)
- SNCG (synuclein gamma)
- SPSB3 (splA/ryanodine receptor domain and SOCS box containing 3)
- SPTBN1 (spectrin beta, non-erythrocytic 1)
- SYNJ2 (synaptojanin 2)
- TNFRSF21 (TNF receptor superfamily member 21)
- TUFT1 (tuftelin 1)
- TXNIP (thioredoxin interacting protein)
- VAMP2 (vesicle associated membrane protein 2)
- YPEL1 (yippee like 1)
- ZNF204P (zinc finger protein 204, pseudogene)
- ZNF211 (zinc finger protein 211)
- ZNF292 (zinc finger protein 292)
- ZNF318 (zinc finger protein 318)
- ZNF44 (zinc finger protein 44)
- ZNF510 (zinc finger protein 510)
- ZNF79 (zinc finger protein 79)
- ZSCAN12 (zinc finger and SCAN domain containing 12)

Decreased expression (100):
TIPIN, SLC38A12, SMCO4, COA7, GRWD1, FAIM, MYD88, ATAD3A, CLDN9, FJX1, GINS1, KLHL27, HOXC11, PRR15L, C2CD2, HEATR3, TMEM268, RANBP17, TTC27, SLC16A6, TGIF2, CA2, ARMC6, KCNF1, APIP,
ADORA2B, RRS1, HMOX1, SFN, MCM10, SLC4A1AP, HSPA2, SPC25, EOGT, ARHGEF16, TGFB3, MAP7D1, TBL1XR1, EIF2B3, DOLK, B4GALNT1, ACKR3, KIAA0753, LRFN4, EXOC5, KIN, ZIC1, SMPD2, NECTIN2, UTP20,
ZNF165, ABLIM3, PACS1, BICRA, GFOD1, PHF10, ZNF107, ZNF232, SPAG1, HPS5, SLC6A14, ERCC5, EGR3, INAVA, ZDHHC6, UAP1L1, P2RY6, FABP5, NFS1, PIGL, UBE2NL, GLB1L2, ZNF268, DNAJA1, HSPA4L,
ORC1, SULT2B1, ZNF692, TEDC2, MANEA, SLC25A20, POLE2, TRIB3, HSPA1A, ASTE1, RGS16, TMEM168, NUAK1, NUP85, ERN2, RASGRP1, B3GALNT1, LAMA3, P2RY2, SYNGR3, TRIM16, LACTB2, NACC2, RAI14, EXOSC9
